Organism: Homo sapiens
Source: Enrichr library LINCS L1000 Chem Pert
Set type: genes differentially expressed after treatment with a drug or compound
Resource: https://clue.io/

Up-regulated or higher (29):
ADH5, CA12, CBFA2T2, CDK2, CEP164, CHRDL1, CLCN7, CORO1A, CYP2A6, DNAJC9, DSG2, ETHE1, GMNN, GNB5, HLA-DRA, LMX1B, MSH6, NAXD, NOTCH1, NQO2, OR10J1, PDE4DIP, PLXNA1, PPP1R17, PROS1,
RADX, SPINK2, SPP1, TMEM230

Down-regulated or lower (20):
- ADRA1A (adrenoceptor alpha 1A)
- AMD1 (adenosylmethionine decarboxylase 1)
- ANK1 (ankyrin 1)
- ANKRD2 (ankyrin repeat domain 2)
- ARPC2 (actin related protein 2/3 complex subunit 2)
- BCL6 (BCL6 transcription repressor)
- CCNC (cyclin C)
- CCND2 (cyclin D2)
- CDC16 (cell division cycle 16)
- CES3 (carboxylesterase 3)
- CRB1 (crumbs cell polarity complex component 1)
- DUSP3 (dual specificity phosphatase 3)
- FGFR3 (fibroblast growth factor receptor 3)
- IL16 (interleukin 16)
- LAGE3 (L antigen family member 3)
- MAP2K2 (mitogen-activated protein kinase kinase 2)
- MLLT11 (MLLT11 transcription factor 7 cofactor)
- PHKA1 (phosphorylase kinase regulatory subunit alpha 1)
- TMEM231 (transmembrane protein 231)
- USP22 (ubiquitin specific peptidase 22)

Gene set: CPC011 VCAP 24H-duloxetine hydrochloride-10.0
